Organism: Homo sapiens
Source: Harmonizome dataset Tahoe Therapeutics Tahoe 100M Perturbation Atlas
Set type: drug perturbation
Association: gene-drug perturbation associations by differential expression of gene following drug perturbation
Measurement: gene expression by RNA-seq

Increased expression (100):
- MT2A (metallothionein 2A)
- DST (dystonin)
- CAPRIN2 (caprin family member 2)
- BCAR3 (BCAR3 adaptor protein, NSP family member)
- RPS6 (ribosomal protein S6)
- RPS19 (ribosomal protein S19)
- RPS12 (ribosomal protein S12)
- PSD3 (pleckstrin and Sec7 domain containing 3)
- PLEKHA4 (pleckstrin homology domain containing A4)
- MT1X (metallothionein 1X)
- RPL26 (ribosomal protein L26)
- TMSB4X (thymosin beta 4 X-linked)
- BIRC3 (baculoviral IAP repeat containing 3)
- IMMP2L (inner mitochondrial membrane peptidase subunit 2)
- RPL19 (ribosomal protein L19)
- RASSF8 (Ras association domain family member 8)
- AHNAK (AHNAK nucleoprotein)
- RUNX1 (RUNX family transcription factor 1)
- TXNIP (thioredoxin interacting protein)
- IFI6 (interferon alpha inducible protein 6)
- TPM3 (tropomyosin 3)
- MT1E (metallothionein 1E)
- EEF1A1 (eukaryotic translation elongation factor 1 alpha 1)
- STAT1 (signal transducer and activator of transcription 1)
- YBX1 (Y-box binding protein 1)
- RPS2 (ribosomal protein S2)
- PRELID2 (PRELI domain containing 2)
- DNAJC5 (DnaJ heat shock protein family (Hsp40) member C5)
- TSC22D1 (TSC22 domain family member 1)
- NUCKS1 (nuclear casein kinase and cyclin dependent kinase substrate 1)
- B2M (beta-2-microglobulin)
- NPM1 (nucleophosmin 1)
- MACF1 (microtubule actin crosslinking factor 1)
- EIF2AK2 (eukaryotic translation initiation factor 2 alpha kinase 2)
- HNRNPU (heterogeneous nuclear ribonucleoprotein U)
- TP63 (tumor protein p63)
- RPL36 (ribosomal protein L36)
- VCL (vinculin)
- HLA-B (major histocompatibility complex, class I, B)
- FMNL2 (formin like 2)
- MYH9 (myosin heavy chain 9)
- TPI1 (triosephosphate isomerase 1)
- HSP90AB1 (heat shock protein 90 alpha family class B member 1)
- TNFRSF6B (TNF receptor superfamily member 6b)
- UBC (ubiquitin C)
- PTMA (prothymosin alpha)
- RPS8 (ribosomal protein S8)
- CADM2 (cell adhesion molecule 2)
- RPL35 (ribosomal protein L35)
- WWTR1 (WW domain containing transcription regulator 1)
- SPTAN1 (spectrin alpha, non-erythrocytic 1)
- RPL23 (ribosomal protein L23)
- DPH6 (diphthamine biosynthesis 6)
- SON (SON DNA and RNA binding protein)
- GOLGB1 (golgin B1)
- DPYD (dihydropyrimidine dehydrogenase)
- FNIP1 (folliculin interacting protein 1)
- RPL34 (ribosomal protein L34)
- BDP1 (BDP1 general transcription factor IIIB subunit)
- EIF4G1 (eukaryotic translation initiation factor 4 gamma 1)
- SEMA3A (semaphorin 3A)
- SLK (STE20 like kinase)
- RPL12 (ribosomal protein L12)
- H1-0 (H1.0 linker histone)
- HSP90AA1 (heat shock protein 90 alpha family class A member 1)
- SDC4 (syndecan 4)
- DSCAM (DS cell adhesion molecule)
- RPL18 (ribosomal protein L18)
- BNIP3L (BCL2 interacting protein 3 like)
- PMEPA1 (prostate transmembrane protein, androgen induced 1)
- SLC20A1 (solute carrier family 20 member 1)
- F2R (coagulation factor II thrombin receptor)
- RAD51B (RAD51 paralog B)
- ANKRD12 (ankyrin repeat domain 12)
- VEGFC (vascular endothelial growth factor C)
- RPS21 (ribosomal protein S21)
- PDE10A (phosphodiesterase 10A)
- TM4SF1 (transmembrane 4 L six family member 1)
- RPL3 (ribosomal protein L3)
- GOLGA4 (golgin A4)
- SMYD3 (SET and MYND domain containing 3)
- PRRC2C (proline rich coiled-coil 2C)
- SFTPA2 (surfactant protein A2)
- MKI67 (marker of proliferation Ki-67)
- EXOC4 (exocyst complex component 4)
- RPL37 (ribosomal protein L37)
- KTN1 (kinectin 1)
- SUPT16H (SPT16 homolog, facilitates chromatin remodeling subunit)
- CEP290 (centrosomal protein 290)
- FAF1 (Fas associated factor 1)
- ERRFI1 (ERBB receptor feedback inhibitor 1)
- ARHGAP5 (Rho GTPase activating protein 5)
- SVIL (supervillin)
- SYNE2 (spectrin repeat containing nuclear envelope protein 2)
- ASPH (aspartate beta-hydroxylase)
- CDK6 (cyclin dependent kinase 6)
- EIF3A (eukaryotic translation initiation factor 3 subunit A)
- DNMT1 (DNA methyltransferase 1)
- HSPA8 (heat shock protein family A (Hsp70) member 8)
- DDX41 (DEAD-box helicase 41)

Decreased expression (100):
- HSP90B1 (heat shock protein 90 beta family member 1)
- HSPA5 (heat shock protein family A (Hsp70) member 5)
- GAPDH (glyceraldehyde-3-phosphate dehydrogenase)
- SCD (stearoyl-CoA desaturase)
- DLG1 (discs large MAGUK scaffold protein 1)
- FTL (ferritin light chain)
- TXNRD1 (thioredoxin reductase 1)
- RAB7A (RAB7A, member RAS oncogene family)
- VIM (vimentin)
- ERO1A (endoplasmic reticulum oxidoreductase 1 alpha)
- WARS1 (tryptophanyl-tRNA synthetase 1)
- MAP1LC3B (microtubule associated protein 1 light chain 3 beta)
- VDAC1 (voltage dependent anion channel 1)
- LOC112694756 (uncharaterized LOC112694756)
- EIF1 (eukaryotic translation initiation factor 1)
- RPL35A (ribosomal protein L35a)
- ACTG1 (actin gamma 1)
- EEF2 (eukaryotic translation elongation factor 2)
- GARS1 (glycyl-tRNA synthetase 1)
- ANXA1 (annexin A1)
- KPNB1 (karyopherin subunit beta 1)
- P4HB (prolyl 4-hydroxylase subunit beta)
- GCNT2 (glucosaminyl (N-acetyl) transferase 2 (I blood group))
- KHDRBS1 (KH RNA binding domain containing, signal transduction associated 1)
- WDR45B (WD repeat domain 45B)
- HMGA1 (high mobility group AT-hook 1)
- IARS1 (isoleucyl-tRNA synthetase 1)
- TNFRSF10D (TNF receptor superfamily member 10d)
- RAI1 (retinoic acid induced 1)
- ZFAND3 (zinc finger AN1-type containing 3)
- RABGEF1 (RAB guanine nucleotide exchange factor 1)
- KDM3A (lysine demethylase 3A)
- ZMYND8 (zinc finger MYND-type containing 8)
- FTH1 (ferritin heavy chain 1)
- WASF2 (WASP family member 2)
- EGR1 (early growth response 1)
- SPAG9 (sperm associated antigen 9)
- SLC25A36 (solute carrier family 25 member 36)
- CANX (calnexin)
- PDIA3 (protein disulfide isomerase family A member 3)
- FOSL1 (FOS like 1, AP-1 transcription factor subunit)
- PHLDB2 (pleckstrin homology like domain family B member 2)
- RPL39 (ribosomal protein L39)
- ARL6IP1 (ARL6 interacting reticulophagy regulator 1)
- RPL5 (ribosomal protein L5)
- UPP1 (uridine phosphorylase 1)
- USP34 (ubiquitin specific peptidase 34)
- GNPDA1 (glucosamine-6-phosphate deaminase 1)
- KIAA1958 (KIAA1958)
- ANKHD1 (ankyrin repeat and KH domain containing 1)
- CLIP2 (CAP-Gly domain containing linker protein 2)
- RPS24 (ribosomal protein S24)
- TMEM123 (transmembrane protein 123)
- PIK3C2A (phosphatidylinositol-4-phosphate 3-kinase catalytic subunit type 2 alpha)
- SRGAP1 (SLIT-ROBO Rho GTPase activating protein 1)
- POLR2A (RNA polymerase II subunit A)
- POM121C (POM121 transmembrane nucleoporin C)
- PABPC1 (poly(A) binding protein cytoplasmic 1)
- TNFRSF10B (TNF receptor superfamily member 10b)
- PTP4A2 (protein tyrosine phosphatase 4A2)
- ANXA2 (annexin A2)
- RYBP (RING1 and YY1 binding protein)
- KMT2C (lysine methyltransferase 2C)
- S100A10 (S100 calcium binding protein A10)
- NAV2 (neuron navigator 2)
- RPLP1 (ribosomal protein lateral stalk subunit P1)
- LDHA (lactate dehydrogenase A)
- EREG (epiregulin)
- TSC22D2 (TSC22 domain family member 2)
- RLF (RLF zinc finger)
- SLC38A1 (solute carrier family 38 member 1)
- RPS25 (ribosomal protein S25)
- RPS20 (ribosomal protein S20)
- ZC3HAV1 (zinc finger CCCH-type containing, antiviral 1)
- CENPF (centromere protein F)
- USP36 (ubiquitin specific peptidase 36)
- TUBA1C (tubulin alpha 1c)
- CD44 (CD44 molecule (IN blood group))
- NUP58 (nucleoporin 58)
- RPLP0 (ribosomal protein lateral stalk subunit P0)
- CNOT2 (CCR4-NOT transcription complex subunit 2)
- PRKRIP1 (PRKR interacting protein 1)
- ARID4B (AT-rich interaction domain 4B)
- NPEPPS (aminopeptidase puromycin sensitive)
- UBR3 (ubiquitin protein ligase E3 component n-recognin 3)
- RPS13 (ribosomal protein S13)
- MIS18BP1 (MIS18 binding protein 1)
- PLEKHB2 (pleckstrin homology domain containing B2)
- RPS16 (ribosomal protein S16)
- IGF2BP2 (insulin like growth factor 2 mRNA binding protein 2)
- HILPDA (hypoxia inducible lipid droplet associated)
- TANC2 (tetratricopeptide repeat, ankyrin repeat and coiled-coil containing 2)
- RPS29 (ribosomal protein S29)
- ARF4 (ARF GTPase 4)
- SEMA3C (semaphorin 3C)
- USP3 (ubiquitin specific peptidase 3)
- TFG (trafficking from ER to golgi regulator)
- IGF2BP3 (insulin like growth factor 2 mRNA binding protein 3)
- RPL9 (ribosomal protein L9)
- RPL27A (ribosomal protein L27a)

Gene set: Pasireotide (acetate)_MIA PaCa-2
Pasireotide (acetate) perturbation in MIA PaCa-2 cell line (Tahoe Therapeutics)
